Tho Complex-Dependent Posttranscriptional Decision GSE116850 1
Mus musculus, Enrichr library RNAseq Automatic GEO Signatures Mouse

Study: GSE116850
Set type: genes differentially expressed between conditions of a GEO RNA-seq study

Up-regulated or higher (250):
Rnpepl1, Pofut2, Mlec, Snai2, Pdcl, Pskh1, P2rx4, Qsox1, Slc19a2, Dpagt1, Slc9d1, Tmem254, Vangl1, Map7d1, Tmem9, Gm6055, Abca8a, Rad51d, Sec24d, Ugp2, Rad17, Mea1, Wbp2, Bace2, Trim47,
Canx, Slain2, Srp68, Txndc17, Mfsd1, Traf6, Gm7334, Actr1b, Inpp5a, Htra1, Crip2, C1qtnf5, Rfk, Gm21985, Rbm42, Emc1, Wbp1l, Zfp385a, Mrgpre, Manf, Rbbp9, Polr2m, Plekha3, Poglut1, Rab27a,
Ndrg2, Loxl2, Mlxip, Slc26a2, Ptges3, Sparc, Smc1a, Rilpl2, Dbndd2, Gm20547, Dcaf12, Atp5mc2, Pxk, Ap2b1, Lrrc8b, Csk, Lrrc8a, Nol6, Zbtb42, Scd1, Nagpa, Lrrc47, B4galt7, Rpl41, Ogn,
Tollip, Lrrc27, Pkhd1l1, Coxfa4l3, Sgms2, Btbd3, Gdpd2, Ubfd1, Dnajc9, BC004004, Dcbld2, Pde6d, Supt6, Rpia, Usf3, Herc1, Slc7a5, Trpv2, Gm2606, Fez2, Arl6ip5, Tor3a, Cdk16, Tmem33, Insig2,
Dipk1a, Mfn1, Prkcsh, Gm11427, Acbd5, Gm13288, Usp31, P4ha3, Trim16, Prrc1, Cnep1r1, Dixdc1, Megf10, Alg10, Nop10, Sec22a, Ptprj, Carnmt1, Helb, Pcyox1, Wfdc3, Magt1, Pias3, Srpra, Fmod,
Arhgap10, Sumf1, Vasn, Atf5, Pttg1ip, Plp2, Myoc, Gm2420, Syt11, Esyt1, Ano6, Cdsn, Fbxo28, Slc25a11, Ccdc92, Ctdsp2, Slc45a4, Neo1, Slc12a7, Mfap3, Adgrg2, Bag4, Nt5e, Fmo2, Spcs1,
Kdelr1, Ahcyl2, Irag1, Slc45a3, Aspn, Lrrn4cl, Imp4, Srpx2, Abhd13, Plbd2, Fmo4, Ube2l6, Brox, Cabp1, St6galnac6, Cdh5, Map3k3, Rit1, Cdc14b, Nfatc1, Cd59a, Adm, Osbpl2, Vps37c, Nt5dc3,
Sec13, Megf9, Pik3r2, Dcn, Fstl3, Gjb4, Saraf, Cblb, Ndel1, Fndc3a, Alms1, Rell1, Plcd1, Syf2, Ddx47, Cop1, Unc119b, Sbk1, Mark2, Ago1, Ppp6r3, Eya1, Trp53inp2, Dhcr24, St3gal2,
Fmo1, Serpinb6c, Tada3, Kctd5, Sdhaf2, Flii, Col3a1, Papss1, Aldh1a2, Tmem147, Slc2a10, Tab2, Adam17, Acss2, Sh3bgrl2, Larp4b, Tnpo3, Aldh1l2, AIM1, Epdr1, Mcur1, Emb, Rpl30-ps9, Fam131b, S100a11,
Nkain4, Gatad1, Plod2, Gm1979, Sardh, Gm12715, Ghdc, Thoc5, Nup98, Tmem167, Hk1, Sertad4, Fkbp14, Pip4k2b, Rnf185, 5031410I06Rik, Ptprz1, Gvin-ps2, Lurap1l, Cyp26b1, Rnase4, Arhgap42, Cisd1, Slc39a9, Lingo1

Down-regulated or lower (250):
1110004F10Rik, Acaa1b, Actr2, Actr6, Adamts12, Adgrb2, Adnp, Afdn, Aif1l, Aldh1a7, Ammecr1, Ankrd13c, Ankrd6, Ap2m1-ps, Hap1, Arhgef7, Arl4c, Asph, Atxn1l, Atxn7l3b, B630019K06Rik, Bbs7, BC037034, BC067074, Bcl3,
Bfar, Bloc1s6, Bmf, Btg3, Cacfd1, Cacul1, Casp3, Casp4, Cbx1, Cbx3-ps6, Ccdc142, Ccdc158, Ccsap, Cd274, Cdyl2, Celf5, Cep68, Ces2e, Ckap2, Cmtm4, Col27a1, Cplx2, Csgalnact1, Cyp1b1, Daam2,
Dcdc2c, Ddias, Diras2, Dll4, Dmrtb1, Dnaaf9, Dusp6, Ebf2, Efna3, Efnb2, Ehd4, Elf2, Ell2, Erlin2, Esrra, Ewsr1, Fam32a, Flywch2, Fos, Fosl1, Gal3st2, Galnt16, Gbp7, Get4, Glipr2,
Glod4, Gm10039, Gm10108, Gm14416, Gm15452, Gm15725, Gm20517, Gm5559, Gm5913, Golm1, Gpr153, Gprasp2, Gpsm1, Grem1, Gtf2a1, Gtf2e1, Gtse1, Gucd1, Gusb, Gxylt1, H3f3b, Hacl1, Hlx, Hmga2, Hmgn3,
Hnrnpf, Cpd, Hs6st2, Idh2, Ift27, Iglon5, Ip6k2, Ipmk, Irak4, Irf1, Irf3, Jade2, Jag2, Jph1, Jun, Kansl2-ps, Klhdc8b, Klhl29, Lama5, Lats2, Lclat1, Lcn2, Ldb1, Lif, Lmcd1,
Lpgat1, Lpp, Lrp11, Lsm12, Mapk11, Mapkapk5, Marcksl1, Mark1, Mboat7, Mcm7, Meis3, Mgat4b, Mgmt, Mrpl44, Msh6, Mxd1, Mylk, Nanos1, Necap1, Nes, Nfe2l3, Nid2, Nol4l, Nthl1, Ogdhl,
Ormdl3, P3h3, Parp14, Parvb, Pbx3, Pdzrn3, Pex3, Pgm2, Phf1, Phlpp2, Phtf2, Pkdcc, Plagl1, Plcxd2, Plekha7, Plxnd1, Podxl2, Pomgnt1, Ppp1r26, Prkce, Prpf38a, Ptp4a3, Ptpn1, Ptprm, Purb,
Pygo2, Rabl6, Rap1a, Rap2b, Rasl10b, Rbks, Rbm22, Rbm3, Rcan2, Rce1, Rdh11, Retreg1, Retreg3, Rgl2, Rgs11, Rnf149, Rnf166, Rnf168, Rnf25, Rnf40, Rnf7, Rnf8, Rnmt, Rrp36, Rundc3a,
Scamp5, Scpep1, Selp, Serp2, Serpina3g, Serpina3h, Serpina3i, Sesn1, Sgk1, Sirt6, Slc24a5, Slc35a3, Slf2, Smarcc1, Spsb3, Ssh2, Stag3, Styk1, Svop, Swap70, Syde1, Tbc1d1, Tcea3, Tcf7, Tctn1,
Tgif2, Tle2, Tmem131l, Tmem183a, Tmem184c, Top1, Trp53i11, Tsc22d1, Tubb3, Tulp3, Ubac1, Unc5a, Usp22, Vgll3, Vps4b, Xpc, Xtbd1, Zfand2a, Zfp251, Zfp282, Zfp367, Zfp36l1, Zfp597, Zfp740, Zfp853
